# AC-41-MB45_1uM

Organism: Homo sapiens
Source: Harmonizome dataset NIBR DRUG-seq U2OS MoA Box Gene Expression Profiles
Set type: drug perturbation
Association: gene-drug perturbation associations by differential expression of gene following drug perturbation
Measurement: gene expression by RNA-seq

Dose=1uM (Novartis)

Increased expression (17):
RPS29, C5orf46, TMSB10, NPC2, RGS5, COX6C, RPA3, SNU13, ATP5F1E, UQCRQ, UBD, RPL31, UTS2B, FDFT1, APRT, RPS17, RPL38

Decreased expression (4):
- SEPTIN10 (septin 10)
- HDLBP (high density lipoprotein binding protein)
- TMEM132A (transmembrane protein 132A)
- SERPINH1 (serpin family H member 1)
